Gene list: BB-75-UH54_1uM
Species: Homo sapiens
Database: Harmonizome dataset NIBR DRUG-seq U2OS MoA Box Gene Expression Profiles
Description: Dose=1uM, 2-(2-Chloro-4-fluorobenzyl)-3-(4-fluorophenyl)-7-(trifluoromethyl)-2H-indazole, ABCA1 Expression Enhancers;Liver X Receptor (LXR) Agonists targeting ABCA1, NR1H2 (Novartis, 16734800)
Link: https://pubchem.ncbi.nlm.nih.gov/compound/16734800
Set type: drug perturbation
Association: gene-drug perturbation associations by differential expression of gene following drug perturbation
Measurement: gene expression by RNA-seq

Increased expression (15):
SCD, RPS15A, UBA1, SIVA1, CMTM3, FASN, PDLIM4, LGALS3BP, SREBF1, PPIB, RNF39, KRT17, THOC6, HSPB1, ABCG1

Decreased expression (3):
COPS4 MTHFD2 TPM1
